# SLC16A14

Organism: Homo sapiens
Source: Harmonizome dataset LINCS L1000 CMAP CRISPR Knockout Consensus Signatures
Set type: gene perturbation
Association: gene-gene associations by differential expression of gene A following perturbation of gene B
Measurement: gene expression by L1000 assay

solute carrier family 16 member 14 (NCBI Entrez Gene Database, 151473)

Increased expression (250):
PLAAT3, SPINK2, TM9SF3, LSM5, ARHGAP29, CASP2, DEGS1, CXCL14, CHN2, TMT1A, MCOLN1, NPY1R, GOLGA8A, LUM, TSPAN13, PROM1, LAMP5, HOXC6, LIMA1, CPM, IFI6, SLC39A8, PCLAF, SNAI2, IFI27,
PDZK1, TEX30, ADIRF, RAD23B, SC5D, ENPP1, NEAT1, EML3, CXCL9, SLC1A1, ANPEP, SGK1, KRT19, GPX3, METRN, MMP1, ASPN, IFIT1, REEP1, ANKRD10, DHFR, BST2, TXN, NAT1, TMPRSS4,
DCPH1, GAS1, DDX39A, PLAAT4, ADGRF5, S100A4, ATP13A3, ASPH, PLOD2, GOLGA8H, WSB1, SNX11, SEPTIN10, HACD2, KANK1, PLAU, LYPLA1, HS2ST1, DKFZP586I1420, SLC39A6, PRDX2, CPVL, ATF1, TDO2, RGS5,
KLRK1, G0S2, PPP1R1A, NUTF2, TUBGCP3, SERPINB2, CDKN2A, NVL, RPA3, MRPS30, NOTCH2NLA, TMEM126B, BBX, PRKAR1A, NINJ2, EVA1B, AMDHD2, ABCA2, CBX1, TOB1, CPB1, KLF5, UAP1L1, ZDHHC6, RIN2,
CTBP2, ANGPTL2, SKP2, HAUS3, GNG10, STK10, NPM3, NBPF10, ZBTB20, ASS1, CDC7, BGN, LYRM1, MXRA5, CRY1, PLS3, ASPA, PLIN1, HNRNPL, LY6E, RIDA, CCNG2, SLC3A1, IRS1, DMTF1,
HOXC10, KIF5B, LONP2, AMOTL2, SELENOP, ISG15, MXRA8, MYBL1, OGT, BMI1, BCHE, HELLS, IVD, AHR, LAPTM4A, CP, FEN1, ADCY9, THBS2, PLEKHF2, KCND3, CCL8, MBL2, CRYZ, NKX2-2,
RGL1, HOXB6, CYP26B1, SNX1, ADGRG2, SERINC1, HLA-DPA1, SLC26A2, PLK2, PTK2, NHS, TLE2, HIP1, REC8, CSAD, MCAM, TBC1D9, TPD52, OSBPL10, COBLL1, PPT1, STK17A, RAD21, SLC1A3, TM2D3,
ARGLU1, SLC20A1, ANP32E, SNRK, PBK, PNISR, NEMP1, C5orf15, SPATA20, SCD, FAM120A, SYNE1, NDUFAF3, TIMM22, DNMT1, USP32P2, GPX4, ZNF329, KRT14, LTBP2, PEX3, SDC4, PTGER4, TIMP3, SIGMAR1,
IFI44, CEL, CBX3, ERBB3, CLEC3B, ABHD3, CALD1, LPCAT1, SNRPG, BBIP1, SELENOF, LUC7L3, HNRNPA2B1, ENPEP, ST3GAL1, RXRA, SAR1B, AMD1, HTATIP2, TNFAIP6, BAHCC1, CHSY1, ERGIC2, PILRB, TRAM1,
NOAZFP, ATAD2, ZBTB18, GNG12, ENY2, MELK, RAB20, PRR11, BRD2, STAG2, GNA11, NDUFB6, TMX1, VCAM1, NUP210, EVI2A, EIF1AX, SLC38A4, ALDH8A1, ZNF160, CAPN2, HMGN5, MTDH, MAP7, SLC25A32

Decreased expression (248):
DLK1, DNMT3A, PRAME, S100A9, AKR1B10, NEBL, IKBKE, S100A8, LTF, USP7, MYBPC1, S100A7, PUF60, CNOT4, CEACAM6, MPO, PRKCA, TNNC1, RPS4Y1, LY6D, MMP12, PADI2, CYP4B1, ATF3, CCL20,
DES, TTN, ROBO1, GUCY2C, LBH, FABP6, ACTA1, S100P, OLFM4, MAL, GPX2, FABP7, MAGEA4, LDB3, S100A12, MAGEA3, PLBD1, ELANE, TGM2, SCGB1A1, KRT13, PI3, SLC26A3, CNN1, FOXG1,
CD200, CEACAM5, RUBCNL, FAM171A1, UCHL1, TGFBI, TYRP1, CKAP4, SPRR3, YBX3, SPINK5, SERPINB3, KRT15, TNNT1, NIBAN1, TEAD4, DHRS3, RHCG, GM2A, OXTR, PLPP3, ACOT7, MLF1, CIAO3, HSPH1,
LCN2, KRT1, CHI3L1, HMGCS2, CEACAM1, TNNC2, SEMA3C, PITX3, LMOD1, CPA3, SST, ANO10, RRP12, FGF2, FZD10, SERPINB4, GAPDH, GJA1, NFATC3, CEMIP, DUOX2, EIF1AY, MMP7, NEDD9, PEA15,
COQ8A, KDM5D, DEFA4, FHOD3, PRTN3, SARS1, SCEL, AUTS2, GPI, TSPYL5, PCLO, KRT81, LEFTY1, CEACAM7, EMX2, SUPV3L1, CSRP3, PGD, ALDH1A2, SLN, TREM1, PLCB4, CHIT1, SYNGR3, SPRR1B,
IRF6, GABRP, ALDH5A1, DKK3, WARS1, MYL2, ACTC1, CLDN8, CLCA4, POU4F1, UFC1, CSGALNACT1, ATP5F1B, GALNT12, NLRP2, PLAUR, P3H2, LRRN3, SERPINB9, GYPC, RGCC, FCN1, GASK1B, CLCA1, CTSS,
ATP10B, MB, EIF3K, FIS1, FOSL1, CLDN10, MYB, MDH2, SLC2A5, FGB, LGALS9, KRT20, TRAF3IP2, TACC2, MME, RELB, IL17RA, ACP3, GMPR, FGG, DEFA5, OGN, LEF1, ETHE1, MBOAT2,
WIF1, NR4A1, LCK, TADA2A, ALDH3B2, SIK1, MOXD1, PSMC3, SMPX, FZD5, DEPP1, CRISP3, BCL11A, EGR3, HEPH, MANSC1, LORICRIN, LTA4H, HLA-DQA1, TCAP, FXYD5, CSTA, ISG20, SRD5A1, ANXA11,
GPA33, STAP2, ODC1, RAB15, TFPT, HOMER1, STX8, TPM2, KRT6A, CREB3L1, KLK13, FANCA, CLCA2, SNRPB, CKM, SLC4A1, TYR, BUD31, ALOX5, ALOX5AP, MYOZ2, SPRR1A, MS4A3, PRG2, PNMA2,
DYRK4, GIMAP4, FXYD6, TM4SF1, GLOD4, CYB5R1, FABP4, ATP2A2, QPCT, ANK2, SYT1, ATP6V0D1, DACH1, LTBP1, FGFR3, MUC5AC, COX4I1, CH25H, TNFRSF11A, GDI2, DAXX, FBLN5, HAND2-AS1

Link: https://ncbi.nlm.nih.gov/gene/151473
